BRD-K65663356
Homo sapiens, Harmonizome dataset LINCS L1000 CMAP Chemical Perturbation Consensus Signatures

Set type: small molecule perturbation
Association: gene-small molecule associations by differential expression of gene following small molecule perturbation
Measurement: gene expression by L1000 assay

Increased expression (194):
RBPMS, ZBTB38, MAPK13, DPP4, PSG9, CXCR4, ADGRL2, MACF1, MTCL1, PRKCQ, ARGLU1, RET, TBXA2R, DNAJC16, PHC2, RITA1, GPR20, TRAF5, PTP4A3, STAT6, MTHFSD, ARL2, PRKD2, PCBP4, ADGRA2,
TBX6, MMP2, CD34, USP48, FAIM, EFEMP2, CD207, MYL9, SRPX2, NTF3, HOMER2, ATR, SYT11, SEC31B, SCG5, TRAPPC12, ITGA4, CIT, ZNF611, TPCN1, TOX, ECHDC2, COL1A1, TMEM204, STUB1,
CTBP1, NUP210, RIC8B, PTPRN2, RNF220, NACA4P, TEK, TPI1, CARMIL1, CCND3, EHD2, RGS5, C1R, OGDHL, G6PC2, CH25H, ATXN2, KCNA5, ZBTB7A, KLK12, TRIT1, COQ9, EHD3, NDUFS8, SCIN,
ERC1, TSEN2, COG7, ZIC4, ENO2, ENTREP3, MBOAT2, FOXF1, TASOR, CD248, GREM1, TBCE, RHOBTB1, NFASC, GRK5, FLT1, SIK2, F2R, GLRB, PSG7, TNS2, SPN, LRRK1, SMARCAL1, BIN1,
ADA, TARBP1, PEX6, LOXL2, VCAN, ABLIM1, APBA3, PSG1, MPP3, INTS3, PUS1, PRKY, MTRR, MYCT1, ZMIZ1, GOT2, TTI1, BCL2, MUTYH, TLE1, PNISR, EFNB2, MPRIP, SUGP1, HOXA10,
PGS1, NOP2, PPP2R5E, HARS1, KHDRBS3, SHBG, SH3PXD2A, ARMC8, CCDC51, SNX19, URB2, MLH3, LUC7L3, VWA8, EDEM2, TFCP2, SUPT7L, CDHR1, MAP3K6, WDR3, WRNIP1, NAA40, KDM5D, NR2C1, SUOX,
SYNRG, ARAP3, NFS1, DDR2, CCL17, THAP11, MEIS1, DCC, PNMA1, SLC28A1, TAS2R4, OR52A1, MYL6B, SCARF1, ACOX2, MRPL4, DYNC2I1, ZNF423, PLCE1, CACNA1D, CALHM2, DYNC1LI2, CST1, SETBP1, KCNJ15,
PDZK1IP1, CAPRIN2, VPS13C, KCTD12, GP2, PTK2, CROCCP3, WNT5A, CUTA, DHX30, XYLT2, WIPF1, LARS1, S100PBP, COPS7B, SPRY2, TMEM51, STAU1, PDE4C

Decreased expression (181):
SLC17A7 CCK ATP6V0B DPF1 MAD2L1BP WIF1 BID MYO5A P2RY10 EXOSC8 SLC12A5 ETFA BSN CCT6B TMEM134 MRPL18 SLC31A2 NUDT11 PSMB7 SCUBE2 CAMK2A CKS1B SV2B WDR41 CDC37L1
ENPP1 HPCAL4 RBX1 TMED3 NADK SSR2 RPL12 LHFPL2 XIC PIK3R3 NR4A3 CHCHD2 NT5DC3 MMP19 TRMO NUP58 CNKSR2 PARP11 SLC7A11 PLPPR1 ATG5 PANK2 NANS RGS2 KDM6A
LYPD3 ARL4A EGR4 ADCY2 S100G GSTM3 GSTM1 CAMKV BNIP2 RFPL1S EDDM3B ACAT2 NINJ1 PLPPR2 CRISP1 HRK SERF2 ZNF331 DLL3 SLC3A2 PDS5B CTSV CIRBP FOXG1 IGSF1
EGR2 IDI2-AS1 ALCAM ATP2B2 NSG1 DNAJC3 EFHD1 N4BP2L2 CYB5R1 OARD1 TFRC KCNJ4 CDK5R1 GRP MTMR6 SMCO4 PKIA CLDN14 RPS3A CREM GPR22 POLDIP2 SAT1 SLCO5A1 BZW1
TRNAU1AP DYNLT1 SNCB MYO16 CPVL MMP13 PDCD4 DRG1 MYOM2 VTCN1 MLANA ARF4 OXSR1 SNAP23 MB GRK3 USP16 ZNF106 NDUFA6 CACNG3 ARPP19 GSTM2 F5 AP3S1 MPC1
RXRA CORT IDS FXYD7 PRKG2 CKMT2 BZW2 GNG3 MIA ZNF529 SEC24B SNN PRUNE1 BIRC3 NRGN MAGEL2 CSTA ZBTB5 PSMC1 JAK2 MRPL35 PSMA4 PDE8A GFPT1 XPNPEP1
H2AZ2 ZER1 SEC63 CD59 YIPF2 CLC CCRL2 LRRC49 P2RX2 IL23A RNF5 RABEP1 SCAPER CITED1 NFKBIE MIR22HG TAGLN3 USP1 ADIPOR1 KDM6B MARF1 NOS1AP ENY2 MYOM1 PIP5K1A
ASCC1 CFD MTFR1 MOCS2 MYBPC1 PPP6C
